# CRCGN017_MCF10A.WT.HP_24H:O04

Organism: Homo sapiens
Source: Harmonizome dataset Carcinogenome Chemical Perturbation Carcinogenicity Signatures
Set type: small molecule perturbation
Association: gene-small molecule perturbation associations by differential expression of gene following small molecule perturbation
Measurement: gene expression by L1000 assay

UnTrt perturbation at 24 h in MCF10A.WT.HP (Carcinogenome)

Increased expression (386):
WIF1, HBA1, MEF2C, CERK, HBB, DENND2D, PTGS2, KLHL21, SLC25A14, MYL9, BAMBI, ABHD4, CILP, CD200, GPR19, RSF1, TRAPPC6A, NIPSNAP3B, FPGT, NOD2, LRCH1, ATRNL1, RASL11B, JAK2, PLSCR1,
CXCR1, COL11A1, DACT1, RAB6B, GRM6, AOAH, ZNF141, FGFR3, PLPP6, ITIH1, ADGRE3, NANOS3, FAM204A, DDN, EDN1, ARB2A, RTN2, XRCC4, DEPTOR, PTGIR, FAM50B, TLR1, IGSF6, POLD3, GABRG2,
SOX2, EMSY, TRIM66, SH3GL3, KCNA1, DNAJB14, RNF13, STRN, KIAA0319, RBM41, DOK5, FCGR2A, TM6SF1, ARMCX5-GPRASP2, AADAC, CFHR2, KCNA5, ZNF586, YPEL5, ZNF548, KIF5A, WASHC5, RAB21, ZNF124, CNKSR2,
PYHIN1, IL12RB2, SLC5A7, CYP26A1, PILRA, THSD4, ZNF835, SYN2, ZNF318, NDUFAF7, ADH1A, FAM76A, FCGR2B, CD86, TRIM52, HTR2A, FBXO3, TLR8, SCN3B, TBR1, PIGN, CLEC10A, SYN3, MOB3B, ZFPM2,
ZNF253, TMEM94, MMP2, MYOZ3, ARID3A, MYOM2, CRIPTO3, ADAM21, RNF39, PPEF1, SP4, TERT, CNTN5, GABRA5, CXCR4, ZNF507, RNASE2, ABCF1, NDUFB5, GHR, CHRM3, H2AJ, NGRN, OR10J1, KCNJ2,
AK5, HOXA2, GUCY1B1, GSDMB, YIPF1, PPP1R17, TUBB4A, VPS33A, GABRA4, ZBTB44, ART3, SUMO4, EPHB1, PSG7, GNGT2, IKZF2, TRIM5, STARD5, ISYNA1, OAS2, SLC17A7, MIMS2, SLC30A3, GABRB1, FGR,
PSTPIP2, FRMPD4, HOXD1, NCAN, ENGASE, PCLO, BCO1, OR5I1, KRT23, ADA2, BCL2L14, HERC3, CASQ1, BTBD8, RRH, CSH2, TMEM143, ITFG1, ST6GALNAC2, CHFR, COL4A4, PID1, FAM131A, RIPPLY2-CYB5R4, NUAK1,
ELAVL2, TNIP3, KCNMB4, ARL15, CFHR5, CD300A, LOC100996709, ZNF606, DRP2, ZNF107, CD226, SPAST, TAS2R1, PRR14L, REG1B, PEX5L, HTR1E, ZNF235, CKMT2, PPM1B, FGFR2, EEF1AKMT3, SLC27A6, SEC31B, MSTN,
ZBTB3, SUPV3L1, KCNV1, PSG5, MGAM2, CABP1, VEGFD, FPR2, ITGAX, RAPGEF2, OLFML1, ZNF514, RTP4, ZNF492, PPCS, TRMT1L, ACKR3, PGAP4, QSER1, HAO1, SLC15A3, RNF44, CPA4, ACVR2B, CA5B,
FOS, CASP1, HLA-DRA, MSX2, MAN2C1, ARHGEF9, GRIN2A, IL20RA, CCL3L3, NUP62CL, WDR7, RIMS1, LRRC31, UGT2B15, LIAS, CLEC4E, TBC1D15, NLK, RFX4, EGF, ELMO1, DRD5, HIGD1B, ZNF223, MYO16,
NDUFAF5, SIGLEC6, PECAM1, IFNA16, GIMAP6, SLC35E2B, CLIP3, MMUT, DGKI, ZNF529, PRDM10, SLAMF7, SLC25A20, N4BP2L1, NOTCH1, GABBR2, CDH11, MTRF1, FAN1, AMPD1, MED31, ERMAP, DNMT3A, TCEANC2, EFHD1,
TAC3, GRM5, PARPBP, SLC6A1, PSG2, MFF, WNT2B, PCDHGA9, SH2B2, DYRK2, ADGRG3, MRPL44, TAS2R4, OBP2B, CDH9, CPSF7, DUSP28, CACNB3, SCN10A, RLN2, METRN, DNM3, PRKCE, CACNG3, RAD51AP1,
TSFM, LGI1, KALRN, THY1, P2RX1, CACNA2D3, GPRC5D, OPCML, IFNA7, CTSF, RECK, ATG14, PPP2R2B, TRPC3, CTAGE1, CYP7B1, DSCC1, ITGB1BP2, CBX7, ATL2, SMIM8, THRB, SLITRK2, LOC124907012, IL13RA1,
ATXN10, APCS, OR2S2, OR10H3, FCER1A, ZNF257, SLCO3A1, CEBPD, GPR22, ISL1, SLCO1C1, NOTCH4, KCNN3, AJAP1, PLA2G4C, ACSM3, SLC20A2, CAMK2A, PFKFB2, ACSL6, TAF1C, CD80, CYP2J2, RALYL, HLA-DMB,
AIRIM, PSG6, MFHAS1, SIRT5, SAMSN1, SCRN3, ST8SIA4, KNG1, CASQ2, ARPP21, LMCD1, PDE6B, NMBR, KIF26B, TLR7, MAP3K12, EPB41L5, PRND, NAA40, PSG3, ITGA4, ARL4C, GPRASP1, ZNF260, ASCL3,
PARM1, APAF1, RAPGEF5, SULF1, CCDC121, KDM7A, IFNA10, TPK1, RWDD3, GRM3, GFOD1

Decreased expression (97):
- CD320 (CD320 molecule)
- EXOSC4 (exosome component 4)
- AKR7A2 (aldo-keto reductase family 7 member A2)
- YME1L1 (YME1 like 1 ATPase)
- AKT1 (AKT serine/threonine kinase 1)
- TLCD3A (TLC domain containing 3A)
- COG7 (component of oligomeric golgi complex 7)
- PSMB8 (proteasome 20S subunit beta 8)
- MT2A (metallothionein 2A)
- AKR7A3 (aldo-keto reductase family 7 member A3)
- FABP5 (fatty acid binding protein 5)
- CCT5 (chaperonin containing TCP1 subunit 5)
- UQCR10 (ubiquinol-cytochrome c reductase, complex III subunit X)
- KRT14 (keratin 14)
- AMDHD2 (amidohydrolase domain containing 2)
- NT5DC2 (5'-nucleotidase domain containing 2)
- TM9SF3 (transmembrane 9 superfamily member 3)
- MAPKAPK3 (MAPK activated protein kinase 3)
- SEC61A1 (SEC61 translocon subunit alpha 1)
- PLK1 (polo like kinase 1)
- FPGS (folylpolyglutamate synthase)
- MPV17L-BMERB1 (MPV17L-BMERB1 readthrough)
- PTDSS2 (phosphatidylserine synthase 2)
- GMPPA (GDP-mannose pyrophosphorylase A)
- TGFBR2 (transforming growth factor beta receptor 2)
- ARID4B (AT-rich interaction domain 4B)
- TEX10 (testis expressed 10)
- VKORC1 (vitamin K epoxide reductase complex subunit 1)
- MT1X (metallothionein 1X)
- EZH2 (enhancer of zeste 2 polycomb repressive complex 2 subunit)
- BASP1 (brain abundant membrane attached signal protein 1)
- NPY (neuropeptide Y)
- GNAS (GNAS complex locus)
- GADD45GIP1 (GADD45G interacting protein 1)
- LOC112694756 (uncharaterized LOC112694756)
- P3H3 (prolyl 3-hydroxylase 3)
- ETFB (electron transfer flavoprotein subunit beta)
- DCTN5 (dynactin subunit 5)
- BST2 (bone marrow stromal cell antigen 2)
- OAT (ornithine aminotransferase)
- PAGR1 (PAXIP1 associated glutamate rich protein 1)
- CD164 (CD164 molecule)
- GIPC1 (GIPC PDZ domain containing family member 1)
- RPS6KA3 (ribosomal protein S6 kinase A3)
- CDC20 (cell division cycle 20)
- MTPAP (mitochondrial poly(A) polymerase)
- TARS1 (threonyl-tRNA synthetase 1)
- BATF (basic leucine zipper ATF-like transcription factor)
- LINC02762 (long independently transcribed non-coding RNA 2762)
- PYGL (glycogen phosphorylase L)
- DEGS1 (delta 4-desaturase, sphingolipid 1)
- CMTM6 (CKLF like MARVEL transmembrane domain containing 6)
- UBE3C (ubiquitin protein ligase E3C)
- CREG1 (cellular repressor of E1A stimulated genes 1)
- CCT7 (chaperonin containing TCP1 subunit 7)
- TRPC4AP (transient receptor potential cation channel subfamily C member 4 associated protein)
- NAP1L4 (nucleosome assembly protein 1 like 4)
- PDCD6IP (programmed cell death 6 interacting protein)
- CARMIL1 (capping protein regulator and myosin 1 linker 1)
- PNKP (polynucleotide kinase 3'-phosphatase)
- ABCF3 (ATP binding cassette subfamily F member 3)
- CAPZB (capping actin protein of muscle Z-line subunit beta)
- TDP1 (tyrosyl-DNA phosphodiesterase 1)
- DCLRE1C (DNA cross-link repair 1C)
- IPO4 (importin 4)
- TKT (transketolase)
- SEMA4D (semaphorin 4D)
- NPR2 (natriuretic peptide receptor 2)
- CD81 (CD81 molecule)
- ABTB2 (ankyrin repeat and BTB domain containing 2)
- SEMA3B (semaphorin 3B)
- KANK2 (KN motif and ankyrin repeat domains 2)
- TBC1D16 (TBC1 domain family member 16)
- STX10 (syntaxin 10)
- EIF3B (eukaryotic translation initiation factor 3 subunit B)
- DUSP4 (dual specificity phosphatase 4)
- GTF3C1 (general transcription factor IIIC subunit 1)
- WASF3 (WASP family member 3)
- UBE2S (ubiquitin conjugating enzyme E2 S)
- GOLPH3 (golgi phosphoprotein 3)
- GDI2 (GDP dissociation inhibitor 2)
- MVP (major vault protein)
- MRTO4 (MRT4 homolog, ribosome maturation factor)
- TOMM34 (translocase of outer mitochondrial membrane 34)
- RDH11 (retinol dehydrogenase 11)
- PTOV1 (PTOV1 extended AT-hook containing adaptor protein)
- XPO6 (exportin 6)
- TRIB3 (tribbles pseudokinase 3)
- DHX29 (DExH-box helicase 29)
- ARHGAP12 (Rho GTPase activating protein 12)
- CLIP4 (CAP-Gly domain containing linker protein family member 4)
- RPA3 (replication protein A3)
- TMEM115 (transmembrane protein 115)
- NUDC (nuclear distribution C, dynein complex regulator)
- PLOD3 (procollagen-lysine,2-oxoglutarate 5-dioxygenase 3)
- ARHGAP17 (Rho GTPase activating protein 17)
- NVL (nuclear VCP like)
